LJP005 A375 24H-enzastaurin-3.33
Homo sapiens, Enrichr library LINCS L1000 Chem Pert

Set type: genes differentially expressed after treatment with a drug or compound
Resource: https://clue.io/

Up-regulated or higher (39):
ABCC3, ABCG2, ADD3, APPBP2, ARL4C, BEX1, BMP4, CCNG1, CD24, CFLAR, CXCR4, E2F2, GNG11, H2AC6, HES1, IARS2, KIAA0753, KRT14, LAMB1, LEPR, MINDY1, MMP7, NID2, NQO1, PNMA2,
QPCT, SATB1, SH3YL1, SLC16A4, SNAP25, SOX2, SOX4, SPTAN1, ST3GAL5, STMN2, TFPI2, TKT, TOB1, YWHAB

Down-regulated or lower (48):
CAVIN1, CD55, MT1G, COL15A1, RPP38, TMSB15A, FABP5, APOD, S100A9, SERPINB3, TUBB2A, S100A8, NDRG2, MMP9, MCM5, ENPP2, RNASE1, CLDN8, HMGB2, RGCC, KLK5, CA2, MT1E, AZGP1, NUSAP1,
MMP1, H2BC8, HBB, SELENOP, MFAP5, MT1F, PCSK6, SRI, SERPINB4, ARG1, NEBL, PLPP1, ADH1B, PRC1, IGFBP3, AUTS2, HLA-DQB1, IFI27, BBOX1, SPARCL1, TMEM45A, S100A7, BNIP3L
